Tramiprosate
Homo sapiens, Enrichr library LINCS L1000 Chem Pert Consensus Sigs

Set type: genes differentially expressed after treatment with a drug or compound
Resource: https://maayanlab.cloud/sigcom-lincs/#/Download

Up-regulated or higher (244):
CD59, SLC16A1, IDH2, ARID5B, FCGBP, LMNB1, LTF, C2CD5, SYNM, LZTFL1, AGTR1, MFAP3L, CXCL3, PSCA, CETN2, MAPKAPK5, TCN1, ETNK1, SDC2, FXYD1, REG3A, RNASET2, ZNF586, GLUL, FAM107A,
FGFR2, LASP1, NME5, HMGCS2, A2M, FGFR3, TSPAN1, GAREM1, SERPINA3, ST6GAL1, SCP2, CXCL5, SERPINB5, TTYH1, DOK5, MT1G, GOLT1B, ANG, SOX9, SLC37A4, RELN, PRG2, SAXO6, CYP4B1, LCN2,
CXCL8, PROM1, ITGA6, MT1E, PCOLCE2, CKS1B, KYNU, POLR2I, GCHFR, RGCC, RBBP4, NES, CHI3L2, RCAN1, SCARA3, S100A2, NXT2, SLAMF7, FAR2, RARRES1, MT1HL1, NUTF2, ISOC2, BCAT1, CXCL1,
BBOX1, TNFAIP6, AQP3, TNF, PEA15, MT1H, PIP, SUPV3L1, CCDC86, SMAGP, SNX10, SLC1A3, CCNE2, GLUD1, GNA11, FHL1, COMMD3, DHRS11, RAD51AP1, SPTBN1, ADM, SEH1L, MAP7, YEATS4, ZBBX,
UAP1, ZNF423, PTP4A1, PLPP3, EMX2, FABP7, GATM, HOPX, FGF13, CADPS2, POLE2, NDUFA1, ALOX5, GJA1, VCAM1, IQCK, LSM12, ATP6V0E2, DNAAF1, SLC22A4, CMC2, HNRNPL, GPM6B, MLF1, DKK1,
TSPAN7, WWOX, KRT13, CIB1, KIF14, SCRG1, GPM6A, SRC, GSR, CHI3L1, SOD2, GFAP, ALDH1A2, PLK1, AK4, GINS3, NFATC3, EXOSC9, MAD2L1, ADIRF, PPP1R3C, KRAS, TMEM47, LYZ, NEBL,
ARL2BP, RNASE1, HS3ST1, GINS2, NPM3, PPIC, HP, KLF9, NTRK2, KLF4, SLCO4A1, PPOX, LMO4, NDUFV2, PSMG2, MT1F, MT1X, DAXX, RPL39L, SSBP2, NCAN, YWHAB, UGT2B28, NKX3-1, PYROXD1,
DEFA4, ALDH1A1, CXADR, DIPK1A, SLPI, C1QB, RAMP1, MARCKSL1, IFT25, SPINK1, TRIB2, STOM, CSTA, SAP30, LMO2, CCNB1, MRPS2, MUC5AC, SLC39A8, FOXG1, ABHD6, CLCA1, STEAP1, CNN3, PLLP,
CAST, SPRY2, PPIF, PCNA, CDH2, SPAG6, PLBD1, ACP5, PRPS1, ANXA1, TF, ZIC1, DIO2, UBE2C, FUCA1, MAST2, S100A9, HNRNPA0, S100P, MT1M, ITM2A, CYP3A5, F5, METRN, SPA17,
GPER1, HSPA2, MUC2, RFC5, UNG, ADAMDEC1, BBOF1, MMP10, CLDN10, CBR3, LYPLA1, TMEM231, DRC9, KLF2, TRAPPC3, S100A8, DCK, SLC4A4, ABCG2

Down-regulated or lower (245):
ADGRL2, NUP210, CALCA, TMEM176B, TMEM63A, FSTL1, FAP, HTR2B, FSTL3, STMN2, PIEZO1, PHF20, CD4, PAM, TAC1, JAM3, OPN3, HOXB7, GOLGB1, FKBP14, SEMA4D, CTSV, ADGRA2, MOAP1, STUB1,
SH3TC1, LRRC17, AMOTL2, NEFH, PIK3CD, CACNA2D2, COL16A1, CDV3, ADIPOQ, PRSS8, GSPT2, FBP1, BPHL, MAGED1, IRS2, SLC20A1, COL9A2, CD55, NKX2-1, SFRP1, FOLR1, MSLN, FLNB, KLC1, ENGASE,
P3H2, TSPAN12, PRPF3, LTBP1, CANT1, PPME1, PNN, EHD3, SNAP25, MARK3, HERC1, EXOC7, SEMA3C, CX3CR1, PDGFC, EIF1AY, BCAM, CDC20, HOXB5, VTCN1, TNFSF4, ZEB1, NR3C1, IL32, MMP2,
ADGRF5, PLD3, SC5D, LEF1, NOTCH1, HMOX1, HOXB6, SPTSSA, NOTCH2, APBB2, PLS3, RAB29, SFRP4, SON, AOC1, CFTR, RTN2, SCNN1A, PBX3, CDC42EP3, IPO13, FILIP1L, BAZ2B, ABCC5, APLP2,
BASP1, LPIN1, LUM, THEMIS2, DNAJA3, GATA2, LYN, NID1, NPY, ERBB4, LAMB1, WDR26, ATP2B4, ANK2, GSE1, PAK1, CST1, TM7SF2, CD46, RPS6KA3, SCD5, MICAL2, LAPTM4B, HOXB2, TKT,
OBSL1, RUNX3, CEACAM5, TFPI2, TNFRSF10B, HNRNPA3, TRIO, TIMP3, ACADVL, ANKRD10, BTG2, SLC39A6, DOCK9, TRIM22, NAV2, CLNS1A, PCYOX1, NVL, HOMER3, IGSF3, SYBU, NR4A2, THBS2, NBEAL2, ASCL1,
HS3ST3A1, RPS4Y1, PGGHG, BEX3, TARP, ASS1, PRKAR2B, LAMP5, ESR1, ID1, LAMB3, SFTPA2, LEP, AREG, ITSN2, HOOK2, SOS2, TMEM131L, BST2, C7, ADCY1, TAX1BP1, LRRC8D, GRINA, CDH1,
LRRC15, ZNF44, CSF3R, ECM1, SUSD4, CADM1, CHGB, DAPK1, CDC25B, HLA-DPB1, COQ8A, GAB2, MME, CRYBG1, JMJD6, CHAC1, DEGS1, FRY, PSAP, CDKN1A, PIEZO2, DTX4, USP9Y, RBM5, BICC1,
KDM5D, RANBP2, ID3, MYH10, POSTN, CNPY3, GCC2, RFTN1, WWC3, TLR4, ERBB3, FBXO34, PGS1, ME3, MPRIP, CDHR1, MFAP2, GPX3, CCR7, LGALS3BP, PCP4, MEIS2, HMG20B, PTP4A3, PDE10A,
ARHGAP45, KCNAB2, NARS2, SFTPB, GEM, TNNC1, PHLDA2, EDNRA, CAPN3, RDH11, AAMDC, NOX4, TMC6, DSP, MVP, CDC42BPA, CD1D, L1CAM, HOMER2, DDX3Y
